Organism: Homo sapiens
Source: Enrichr library LINCS L1000 Chem Pert Consensus Sigs
Set type: genes differentially expressed after treatment with a drug or compound
Resource: https://maayanlab.cloud/sigcom-lincs/#/Download

Up-regulated or higher (246):
A2M, ABCC3, ACTA2, ADRB2, AGR2, AGT, AKR1B10, ALCAM, ALDH3A1, AMACR, ANK3, ANKMY2, ANO1, ANXA5, APOH, ARL6IP1, ASF1A, ASNS, ATP5PD, ATP9A, ATXN1, AUTS2, BATF3, BEX1, BEX3,
C1RL, CAMK2N1, CAPG, CAPNS1, CARMIL1, CCL19, CCL5, CD2, CD302, CD3D, CD3E, CD52, CDK2AP2, CEACAM6, CEP57, CFB, CH25H, CHI3L1, CHI3L2, CHMP4A, CKS2, CLCN3, CLDN4, CLU, COBL,
COCH, COG7, COX7B, COXFA4, CPA3, CPD, CPE, CPT1A, CREB1, CRIP1, CRISP3, CST3, CST7, CSTA, CXCL2, CXCL8, CXCL9, CYCS, CYFIP1, DACH1, DDAH1, DDIT3, DDIT4, DEFB1, DEPTOR,
DKK1, DNAJC12, DPYSL2, DPYSL3, DYNLRB1, EAPP, ECM1, EHF, EIF4EBP1, EIF5, ELL2, EML4, ENOPH1, EPCAM, ESR1, ETNPPL, F5, FBP1, FCER1A, FGF13, FGFR3, FOLR1, FOXC1, FXYD2, GALNT3,
GATA2, GMDS, GPX2, GRIA2, HAMP, HERPUD1, HLA-DQA1, HMOX1, HP, HPGD, ICA1, ID1, IDO1, IFT20, IFT25, IL2RG, IL6ST, IRF6, ITGBL1, ITM2A, JCHAIN, KRT13, KYNU, LAMP3, LMO4,
LRBA, LUM, LY75, LY96, LYZ, MALL, MAP3K5, MAP7, METRN, MGP, MICAL2, MMP12, MPC1, MXRA7, MYH11, MYLK, MYO1B, MYO6, NDFIP1, NDUFB1, NEBL, NEK7, NELL2, NFATC3, NHERF1,
NME4, NQO2, NRP1, NUP43, NUPR1, PAH, PAK1, PALLD, PAMR1, PAPSS2, PBX1, PCK2, PERP, PHGDH, PHLDA1, PJA2, PKP4, PLPP2, PLPP3, PLSCR3, PNRC1, POLR2G, POLR2I, PON3, PPM1H,
PPP1R3C, PPP2CB, PRR4, PRSS21, PSAT1, PSIP1, PSMA6, PTP4A1, QPCT, R3HDM2, RASGRP3, REEP5, RGS1, RHOB, RNASE6, RNF167, RSL24D1, S100A10, S100P, SATB1, SERPINA3, SERPINB1, SERPINE2, SKAP2, SLC27A2,
SLC2A10, SLC38A2, SLC38A6, SLC7A11, SLPI, SMC1A, SORBS2, SPEN, SPP1, SPRED2, SPRR2B, SPRR3, SPRY1, STATH, STEAP1, STK39, STUB1, SULF1, SYNGR3, SYT1, TACSTD2, TBC1D9, TCEAL9, TDO2, TENT5C,
TESC, TESMIN, TGM2, TM4SF1, TM9SF2, TNFAIP3, TNFRSF11B, TOM1L1, TOX3, TPD52L1, TPSAB1, TPSB2, TRPV2, TSC22D1, TSPAN8, TYROBP, UBFD1, WFDC2, WIF1, WNT5A, XPOT

Down-regulated or lower (247):
KRT7, SRGAP2, MUC2, PCSK5, SLC6A8, PUM3, SNRK, SELENOP, TMEM158, EIF1AY, IFNAR2, FLNC, AKAP12, BMP2, SACS, OLFML2A, PPARD, PXDN, MCAM, KANK1, CDC25B, NOTCH1, S100A8, ADGRE5, DKC1,
PCNA, MAN1C1, TNFRSF25, EPYC, MN1, BPGM, RTN2, PDZRN4, CELF2, IKZF1, FOXO1, EGR3, ZBTB18, STK38, LBP, TLE1, PLEKHM1, HNRNPM, WSB1, ZNF395, GBP2, GABRE, ITSN1, CASP1, ZNF415,
MICAL3, PPBP, PID1, USP3, ZDHHC6, RUBCNL, CD36, MUC4, CYTL1, STK10, INAVA, NUDT9, KLK8, PTN, BRD4, PARP12, MOSPD1, CRABP1, PTHLH, KXD1, GNAI1, CXCL14, RUVBL1, FGF9, LEP,
ZNF22, RETSAT, PLCL2, ME3, IGF1, LRP4, PGS1, LACTB2, PUF60, PDE4B, HIC2, HACL2, CHRDL1, FOSL2, SPARCL1, EFHD2, STAP2, TKT, PPWD1, MFNG, TEX10, SUPV3L1, MFAP5, ELK3, PIK3CA,
XAF1, ACSBG1, RUNX3, MEST, TCF7L2, LGALS3BP, TNFSF10, PFKFB3, GPR161, L1TD1, MGLL, PRR5, IL11, SCGB2A2, HLA-C, INTS8, PIP, FBXL12, ANGPTL2, AGPAT2, AMOTL2, SWAP70, SFRP1, PNMA8A, CALCA,
ZNF91, CRYAB, CDC20, ALOX15B, FHL1, ACKR3, ZNF432, SLC26A3, DLD, NECTIN2, TNFRSF10B, GTPBP8, CNPY3, S100A9, STK17A, STAB1, HOXB2, RBM38, MX1, COL16A1, FGFR1, DDX3Y, GRK5, SMTN, CSRP2,
SPON1, MCOLN1, INHBB, ZNF665, NIT1, OSBPL10, CCN2, FRZB, LAMA4, TCF7L1, TENT4A, PELI1, DNMT3A, TCTA, DDX39A, ANPEP, TACC1, TUBB2B, CDK8, ITIH5, TRAPPC3, RARRES2, CAV1, EI24, FADS3,
MID1, CELF1, ARG2, HOXB6, SLC4A4, SCUBE2, HAUS2, VPS37B, ERBB2, MRPS2, CDC7, TIGAR, SLC2A5, ZMAT3, DDX47, MICAL1, FKBP14, ADA, IFITM2, AKR1B1, TSPAN9, ST6GAL1, NPTX2, NINJ1, TMEM35A,
FBL, CDC42EP3, F2RL1, LPAR2, PAEP, PTPRE, RCBTB1, PRDX2, EPHB2, UBE4A, RERE, KDM5D, SRI, ADORA2B, MKRN1, PPP1R1A, CD320, PLAC8, ADAMTS5, NLGN4X, CUL1, HLA-B, BST2, MME, PIK3CD,
MAGEA4, EEF1D, SLC43A3, HBEGF, TRIM22, ELOVL5, HOMER3, RPS28, REXO2, PIM1, SH2B2, DNMBP, TFAP2C, NPIPB3, RASSF2, IFITM3, HSD17B2, RABAC1, ASS1, SERHL2, RRAD, FBXW12

Set: Bromocriptine
